Organism: Mus musculus
Source: Enrichr library HDSigDB Mouse 2021
Set type: gene signatures collected for Huntington's disease research
Resource: https://www.hdinhd.org/

Genes (176):
Acadl, Actr1a, Acvr1c, Adi1, Afg2b, Aldh7a1, Ankrd29, Ap4m1, Arhgap26, Arhgef33, Atxn2, B2m, Bace1, Bcat2, Bcl2, Bmp1, Cables1, Cacna2d1, Cald1, Calm3, Camk4, Ccny, Cdc50b, Cep250, Cep85,
Chic1, Clmn, Cnbd2, Col25a1, Cox6b2, Creg1, Cryab, Ctdspl2, Ctxn3, Cys1, Dbndd2, Dctn4, Dcx, Dixdc1, Dmp1, Dnajc3, Dstn, E2f6, Ebf2, Eif5a2, Esco1, Esd, Etv5, Exosc1, Fam107a,
Fam107b, Fgfr3, Fkbp5, Fxyd6, Galc, Gas5, Gatm, Ghitm, Gpt2, Gstcd, Gsto1, Haus2, Hjurp, Hsd17b11, Hsp90b1, Hspa1b, Igfbp6, Itch, Ivd, Jmjd7, Kazald1, Kbtbd11, Kcnab2, Kcnb1, Kcnk3,
Kdelr2, Kif5a, Kif5b, Klk6, Ldb3, Lgi3, Lgr5, Lhfpl3, Lsm11, Magi1, Manf, Map2k7, Mcm8, Mid2, Minar2, Mospd3, Mpzl2, Mtcl2, Mtm1, Mttp, Myef2l, Myzap, Nefh, Nefl, Nefm,
Nek2, Norad, Nosip, Npy, Nxpe4, Pacsin2, Paip1, Pan3, Pcdh17, Pcdhb18, Pdgfd, Pdia3, Pdia6, Pdk4, Per2, Pglyrp1, Pi4k2a, Pkig, Pla2g4b, Plpp6, Pnma2, Ppip5k1, Prkcd, Prkg1, Prl,
Ptar1, Pts, Rab31, Rassf2, Rdh16, Rgs7bp, Riok3, Rnf39, Rps25, Rrm2, S100a10, Sc5d, Scn2b, Scn4b, Sdc4, Sdf2l1, Sel1l, Sema7a, Serinc3, Sfxn2, Shisa6, Shmt1, Smim3, Snx5, Spata6l,
Spp1, Stxbp2, Suclg2, Syt4, Tagln, Tef, Tgm2, Thbd, Thg1l, Thyn1, Tmem243, Tmem245, Tmem25, Tmem47, Tom1l2, Trip11, Tsc22d1, Tubgcp5, Ubash3b, Uhmk1, Xdh, Xpo7, Zbtb16, Zc3h4, Zcchc3,
Zfand5

Gene list: Genes Down-Regulated In Expression In Cerebellum Of 6 Mon Ataxin-2 KO Spinocerebellar Ataxia 2 Mice GSE55177
Study: GSE55177
